# BA-52-FW03_1uM

Organism: Homo sapiens
Source: Harmonizome dataset NIBR DRUG-seq U2OS MoA Box Gene Expression Profiles
Set type: drug perturbation
Association: gene-drug perturbation associations by differential expression of gene following drug perturbation
Measurement: gene expression by RNA-seq

Dose=1uM, Adenosine, Adenosine Receptor Agonists targeting ADORA1, ADORA2A, ADORA2B, ADORA3 (Novartis, 60961)

Increased expression (30):
RPS15, GNA12, TNF, MRPL37, NT5DC2, MYL2, CDC20, RPL32, RPS5, COX4I1, DNAH3, POLR2F, TRMT112, ABHD14B, FAM50A, PDXK, NDUFV3, VPS28, UBE2Z, CCNB1, TUFM, SNRPB, NDUFA3, DLGAP5, BLVRB,
LTBR, SLC2A4, NDUFB11, EIF5AL1, NAT9

Decreased expression (119):
VOPP1 RSL24D1 PIGH TMEM167A PGK1 RPS27A METTL23 RPL9 SRP14 ACTG1 CDK4 FAM114A1 CMPK1 RPS23 DNAAF5 BRIX1 RPL37 RPL27 VAMP1 AIFM1 FHL2 GGA2 RPS13 CYSTM1 ALDH18A1
RPS19BP1 TMEM219 MTPN USP20 LRRC37B JPT2 C1orf216 STMN1 RPL34 INTS7 TINF2 HRNR POLR1D STK36 ZNF446 MPHOSPH6 ATP11B PSMA2 MRPS16 INVS CHCHD1 COPS4 TARDBP NIPA1 YBX1
SF1 GRB10 ERH TAF9 TMED3 RPS17 DDX19B SLC2A10 SLC43A3 XRCC6 BUB3 VDAC1 LAYN ZNF12 GADD45A RPS20 RPS8 SLC35D2 RAB27A USP30 RABEP1 S100A10 MASTL RPL23 TRABD2B
PRR7 CFAP298 SMIM26 CCDC43 ZBTB48 PABPC4 ARFGAP3 SKP1 SNX7 UBE2V2 NFKBIA EBNA1BP2 PRKDC RITA1 MTHFD2 MAPK1IP1L EIF3J IPO7 ARHGEF11 SLC8B1 AKR1B1 RPL27A MTCH1 TUBB6 RBBP7
LMNB1 OPTN SRSF9 GLRX5 PTCD3 PTPN18 DAND5 CPA5 CTTNBP2NL SLC38A7 RAD21 NCBP2AS2 TMA7 DDX1 RPL12 SEH1L HPS4 TPGS2 CDCA8

Link: https://pubchem.ncbi.nlm.nih.gov/compound/60961
